# BRD-K04631545

Organism: Homo sapiens
Source: Harmonizome dataset LINCS L1000 CMAP Chemical Perturbation Consensus Signatures
Set type: small molecule perturbation
Association: gene-small molecule associations by differential expression of gene following small molecule perturbation
Measurement: gene expression by L1000 assay

Increased expression (219):
EXT1, ITPR2, GSPT1, HNRNPAB, FAT1, SAV1, ELOVL2, BTBD18, TARS1, WWC1, ASTN2, NEDD4L, ZNF208, RANBP17, HNRNPR, ATP6V0A4, GPRC5A, GOLPH3, HNRNPA2B1, CBFB, FAM120A, LHX2, YWHAZ, PAICS, ADGRF5,
OAS3, EMP2, ARHGAP29, RPL23AP32, GALR1, LGALS13, SFMBT1, ARHGEF10, DCHS1, DAP, ACVRL1, RAPGEF4, SDHA, USP18, TPD52, SMS, GRIA1, UBA6, MTARC2, CYP2U1, DLX4, CCDC47, MARCHF6, KLHL4, CST5,
FCN2, GUCY1B2, TGFB2, ARNT2, NPBWR2, CCNA2, ASAP1, ANXA2P2, SHMT1, AP2B1, ADGRG6, GOLGA2P5, BZW1, KITLG, ZC3H7A, MTUS1, RHOA, HSPA9, NME1, ZNF440, TRIO, EFNA2, RGR, SLC25A42, MICA,
MYH15, RPN2, PIEZO2, EPHB4, MUC1, ZFP2, GLOD4, UBR5, ESR2, NPM1, CCN2, CTPS2, NOX4, CHD1, KCNJ10, SLC6A1, SMC1A, HLCS, PRPF40A, SCN7A, DTNA, AZGP1, OXTR, PAH, GPATCH2,
AXL, PREX2, RAN, CPSF6, MSN, EBNA1BP2, PTP4A1, GPR143, SH2D3A, CFAP44, ATXN3L, CST2, ZNF41, SCAF4, NPHP1, RANBP2, JPT2, ZNF354A, PRKDC, RPS2, SLC35F6, PARD3, TRIM9, BMPR2, NUTF2,
YAP1, PARVA, REV3L, EZR, CTNNAL1, ARHGEF26, SDHAP1, MRE11, MYRIP, ZNF334, GTF2H2B, LOC202181, MCM3AP, MIA, MDM4, VDAC2, INSL6, CATSPERG, KCNIP1, ALDH3B2, CAD, YWHAQ, ANKEF1, SEMA3G, SLC25A15,
ANXA5, CCZ1B, RUNX3, TUFM, TRIM14, ZNF711, MYO1B, VANGL1, CNOT6, GRM7, FOXD2, ENTPD5, POLR3E, IGFBP7, ASTN1, H4C7, AKT1, TRIP10, ANK3, SNRPD3, ACADL, PTTG1IP, CDK2, WNT7A, IL3,
TMEM185B, CADM4, CHSY1, NPAS2, MED4, TRPM8, BMPR1B, VHL, RAMP3, XPO1, PRPSAP1, FRMD4A, TRIM5, IPO7, CLEC16A, TIGAR, FLNB, SLC7A1, FCF1, UXS1, ZNF343, TAGLN2, RPL10, RABEP1, GDAP1,
ACACA, FOXN3, NRG2, TANC2, HNRNPC, TMED10, WNT11, STEAP4, SUPT16H, HTR1D, EGFR, FAM76A, OSBPL7, TCP1, LCAT, MCM3, FCN3, MID1, PTPN3

Decreased expression (211):
DLK1, NLRP3, ERLIN2, BST1, ZNF467, RNF13, EGLN1, ST18, MYLK, FAM32A, FASTK, CBFA2T3, ADD3, SCAMP5, P2RX1, FTH1, MAP3K7, CCN6, TNFAIP6, CDC42EP2, IL1B, FGF7, HLX, MAP2K5, AIP,
RPL27, LHPP, NFE2, HOXC5, RPL7A, VPS33A, ATP6V0A1, APLP1, FAM50B, ZFP36L2, RPS23, CRTC1, GALNT1, PITX2, FPR1, S100A8, RAPGEFL1, COX11, PID1, MBOAT2, LILRB2, AP3M2, BCL2A1, XK, PMAIP1,
RPS18, C2CD2L, IGSF6, MEFV, CLIP3, MED8, SLC2A3, ZNF552, H6PD, THRA, S100A12, HAS1, PRKCB, PADI4, CDC34, RPL9, NNAT, NFKBIL1, LSM7, TRIT1, CXCL3, BIN1, MED27, GYG1, ZNF767P,
CCDC81, CYB5R1, RPL23A, PFDN5, FNTA, HBZ, PLCD1, ADGRG3, ELL, PIK3CG, FPR2, KAT5, PSME3IP1, RESF1, PEX14, TCTN2, NDN, TAC3, IQCB1, DUT, NAB2, RNF122, ZER1, IL7, PLAUR,
SVIL, INTS11, ENOX2, PLTP, SRPK3, PPIA, AMPD1, GPRC5D, AKR7A2, TZMP1, MMP8, FAM117A, DOK4, CLEC11A, C3AR1, CBX7, DPY19L1P1, SLC8A2, BPI, SLC7A8, RASGRP2, CRELD1, ARL2, PLSCR4, IL4R,
VPREB1, MAP6D1, LRRC47, ARID3A, AREG, ELMO1, GMEB2, MAPK14, GYPB, DUSP22, RPL39, CCL11, ATP11B, CLCN6, RPS15A, RAB33A, DDHD2, PLCB2, RRAGD, PTPRN, CHI3L1, RSBN1, CEP104, SCGN, PRPH2,
PARL, BCL11A, HMGCR, NDUFS7, MAN1A2, CERK, PHF21A, DFFB, GPBP1L1, ODAD2, SMPX, PLPBP, SIGLEC5, PRDM2, MAN2A2, PPP3CB, OTUB1, NCF1C, AMPD2, MAP3K8, PRRG4, CDH22, ASH2L, DCTN3, PABPC4,
PHF1, ZNF835, PLBD1, TREM1, PIP5K1B, SYK, PDIA2, CALY, RHCE, PIK3CB, MAG, GNG7, BABAM1, ST20, RPSA, PER2, RAB11FIP1, PRG2, RYBP, STAP2, MAST3, JUND, SOD2, DUSP26, ANKRD46,
BAZ1B, SYF2, UFSP2, MIIP, PKNOX1, DPM3, RPS27, SLC2A6, NADSYN1, UBAP1, ZNF444
